LJP007 A549 24H-dasatinib-1.11
Homo sapiens, Enrichr library LINCS L1000 Chem Pert

Set type: genes differentially expressed after treatment with a drug or compound
Resource: https://clue.io/

Up-regulated or higher (28):
AGTR1 AIM2 ASS1 BCL6 CA12 CES1 COG7 DNAJA3 DNAJC12 ENPP2 FGG GAS1 GPNMB HPGD IGL INHBB LPL NR3C1 OSBPL10 PLIN2 PTGS2 RAP1GAP SELENOP SLC27A2 SLPI
TNFSF10 TSC22D1 TSPAN13

Down-regulated or lower (21):
CCL2, CCL20, CCN1, CCN2, COL13A1, COL6A3, CXCL1, CXCL8, EIF5A, ENC1, FAM171A1, FBN2, LCN2, NCK2, PTGS1, RAB4A, RGS2, RPIA, SLC7A11, THBS1, TPM1
